Organism: Mus musculus (genes given as human orthologs)
Source: Harmonizome dataset RummaGEO Gene Perturbation Signatures
Set type: gene perturbation
Association: gene-gene perturbation associations by differential expression of genes across RNA-seq samples from NCBI GEO
Measurement: gene expression by RNA-seq

Increased expression (815):
TBC1D7 LMCD1 PAQR4 MYL12B LRP12 TLK1 TEX15 MANSC1 LMO7 LIN54 RAB27A ADGRE1 ASAP1 PARP9 GPA33 B4GALNT2 PCDHGA4 CXCL17 ZNF358 CMPK2 RPN1 SPECC1 EHBP1L1 LMAN1L CIDEA
LIPH APOBR FCGR1A MVD LRP11 CDKN2B KCTD14 CCDC88C GFPT1 ARL14 SBSN SHISA5 LIF FMNL3 KIAA0825 SLC40A1 SLC36A4 ACOX2 SH3BGRL3 ALDH1L1 PDGFB TMPRSS4 ST3GAL3 FUT4 PMAIP1
FZR1 AKR1A1 PARP8 TRIM40 RIN2 BASP1 KRT7 LY9 STK38L KATNB1 XPNPEP2 NUP107 KLRG2 TMEM101 TLCD4 GRAMD2A FLT4 PLAT CHST8 DUSP10 DHX32 EYA2 DNAJC3 AGT TSPAN13
MED13 HAUS4 MLF1 TOP2A NOSTRIN MKI67 RNF183 CAPZA2 USP18 DIP2C ABCD3 ARPC5 PXDN CSNK1G3 DNAJB1 UBD MICAL1 FAM135A ARF1 BEST2 MST1R ITGA2 PRDX5 RGS4 TJP3
TMEM18 GALNS H3-3B TMED2 ANXA2 UROS HDLBP GRAMD1B INHBB LAMC2 LARGE1 COPA MKRN2OS BRD7 PRRG4 SERPINB5 TRIM36 RANBP17 CIB1 SLAMF9 SCAMP5 FUT8 FUCA1 MBNL3 PRAG1
CCSER2 NLK ADNP2 XYLT2 SERTAD4 ECM1 MFGE8 PCYT1B MPP2 KIF3B MEIS3 P4HB AGR2 MYRIP ME1 HOGA1 INTS2 PTPN4 EID1 MUC5B ADAM10 PIGA PRSS8 HSD11B2 SEC22C
HMGCR RAB11FIP1 EPHB3 NUCB1 BCL2L15 PAQR8 STXBP5L TMPRSS2 RCN2 SELENON RGS1 FBXO34 KIF5B RAP1GAP ATG9B BNIP3 ORC1 HP EGFLAM NR2F2 KIF22 AGPS CD1D CC2D2A ODAM
MYOF RNPEP WRN SLC46A3 IFNGR1 ZBTB40 TACSTD2 TRIM21 MYADM KRT8 GOLM1 FANCG CFTR PLEKHA8 SLC33A2 ACTN4 HSH2D RABEP1 SLCO5A1 GPD2 C1QA RIMS2 SSR3 SLC60A1 ANKRD9
CLTC RAB11A XPNPEP3 PALMD LCOR STX19 BNIPL PROB1 C1QTNF6 ZNF518B LAMP2 CADM1 B3GLCT NRIP3 HK2 HEXA TLR3 POR RNF223 NFKBIE AREG SLC7A7 SFTPD PPARG DAG1
TNFRSF11A P2RX4 PLA2G4F CEP126 AIF1L GHITM GPR155 ANXA3 OAS3 CAPN13 GPAT3 LCORL CNKSR3 METRNL STK35 MUC13 KCNIP3 ARSA PEDS1 SLC45A3 PDLIM1 TOR3A NANS STIL CCNG1
TCIM KCNE3 MOCOS BMI1 HPSE2 RALGPS1 OSGIN2 LOC728743 HSP90B1 TINAGL1 CIP2A SH3KBP1 CYB561 NUCB2 PTPRJ NOXO1 RAB35 SLC4A4 B4GALNT1 CTXN1 IDO1 CCDC88A RHBDL2 CRISP1 CORO1C
NLRP10 ZCCHC2 PHKA2 PSTPIP1 FEZ2 RAC1 IVNS1ABP EEIG2 MS4A7 RRP12 APH1B HSD17B7 TDP1 PRR16 DBN1 POF1B SUSD2 TRIM31 LRRN1 POGLUT2 CAPN8 ARHGEF38 EDA2R TSC22D1 INSIG2
ALDH5A1 SMIM14 NPRL3 SPINT2 PATL1 LASP1 PYGB CDYL2 KCNK1 CRAMP1 TCN2 TIPE1 TGFBR2 PRR15L LRRFIP1 TCF19 ELFN1 FBXL15 GNAI1 SLC43A2 SLC9A7 MTF1 MLKL ALDH1A3 CTNNA1
NOS2 NLRC5 DRAM2 USP35 FSD1L TMEM119 SNAPC1 GALNT5 TLR1 DYRK1B RBL1 SURF4 MLLT1 RNF128 TNC HEPACAM2 EPHX4 NKPD1 ERN2 PANK2 BAK1 ERP44 SERINC5 RASD1 SMOX
MYO1C TNF KCNH6 CLU CP ADGRA1 IGFBP5 MID2 ASB3 ANO9 CANT1 GNPDA1 CDH17 PAK1IP1 TRIT1 PPP1R3B SCAPER SLC39A8 GSN GALNT6 ARF4 LY75 SLC44A4 TCF12 KCTD21
KLF5 LGALS12 CLDN3 PLAUR TRIM15 TCERG1L MMP23B GALNT3 NAPEPLD ELOVL4 LGALS3 LY6E C2CD2L SLC38A7 ASAH2 GMDS CHAC2 FMO3 MUC15 ZNF280B RNF135 EPM2AIP1 PEX11A FBXO16 MRM2
ENGASE ARPC2 KRT23 SACK1E LRG1 PSAPL1 GP2 MKS1 TMEM123 ABCA2 FAM3D B3GNT3 PSCA TRMT2B METTL8 CA9 DPH7 RRAS EPHA4 PGLYRP1 CYSTM1 PADI4 CCL20 UCP2 IRF7
GOLPH3L GPX2 BCAS1 B3GALT5 UGT8 PGAM1 DMBT1 CHD7 ANKRD52 SLC39A4 ERCC6L2 CXCL9 KCTD9 B2M LPCAT4 SLC35E1 ZFAND5 S100A11 UHRF1 RCAN3 PSAP PDIA4 EPHX2 PDLIM7 LVRN
CCDC122 KRT19 CA2 FUCA2 TMBIM6 IFIT2 S100A14 TMED10 AREL1 TSLIG2 SERPINB11 NCSTN ZFAT FXYD3 PPP1R1B SLPI DUSP1 CTSE PSMA1 SNED1 SCML4 TGM5 LDHA CLEC5A PPA1
CFI EPGN PLK2 TMEM184C LYPD8 TRPS1 DSEL CTNNB1 SNIP1 ST8SIA6 SLC25A40 ANKRD13B TSPAN1 CARD10 AHR PLXNB2 AGFG1 TNIP3 ADAM9 CLIC1 UBE3C CRELD1 NELL1 MTRF1 MSLN
ATP1A1 PMEPA1 IL1A IRX2 CD164 TMC4 MAPK1 CFB MISP ELF3 ALDOA SEC61A1 RAB15 ANGEL1 CCDC68 CDA PDZD8 DEGS1 ARPC1B SLC35F5 PGAP2 CFH ARHGAP11A APPL2 UXS1
FGGY TES CARD14 ITGB1 CHD9 IGF2BP1 SETD2 HSPA5 KIAA0586 TTC39A ABCB5 DNAJC10 CAPN9 UGGT1 SORBS2 S100A1 ASPA PAFAH2 ABCG1 SLC5A8 ST3GAL6 SPP1 TFF3 RAB19 SPINT1
MUC21 FYCO1 MS4A8 RASL10A DAPK2 TM9SF2 TSPAN8 ABHD17B SDCBP2 SULT1B1 PTP4A2 CTF1 ADGRA3 BTK TERT ELF4 BTG2 ZBTB7C IFT70B RNH1 CMAS DENND1B TTC39C UPK1B SLC26A1
RASGEF1A TRIM13 ATP1B1 OCRL MBOAT1 ZNF768 TLK2 NIN SLC16A3 NEFH ANO1 MUC4 SULF2 ACAA1 IFT88 ACOT11 MELK HS6ST1 GCNT3 PHGR1 PDIA3 ELK3 ARSG VCP RNF24
FUT2 MSH6 LAMP1 GNE CPAP SCCPDH TRIM32 CLCN2 SDCBP CYP2F1 ASB11 SEC63 MGAT4A DDI2 GPNMB TAF5L DCLK1 MMP15 BRAT1 MAPK13 C15orf62 CLDN23 STING1 RIPK2 ANXA1
PFKL PON3 ALAS2 MOSPD1 ACER3 LY6D SLC4A7 BACE2 MFSD2A C3AR1 SLC12A2 ATP10B GEMIN6 PKM ARC IL1RN ATP4A VCAM1 CLDN12 TPI1 CMPK1 HABP4 RRAGC ELAPOR1 NEK2
PGCKA1 IGSF6 ASCC3 TOP3A ICE2 SLC39A6 IRF6 SYTL2 MRC1 TMEM117 SLC25A45 ARMC5 CCNB1 MUC19 TPD52 GFRA1 TIFA PLET1 OPN3 TRAF3 RSAD2 TUBD1 PGK1 SLC26A4 PKMYT1
CHMP2B TASOR2 MRPS22 ELK1 FLNB DUSP5 INPP5J CFAP47 SLC39A11 ARHGEF10 CD55 TST TMEM59 ABO LACC1 DHRS3 ANXA5 ITIH2 MYO5C WNT7B MAPK11 GANC SEMA7A CHST9 SLC1A4
CTTN LGI3 CKAP2L ZSWIM6 MSANTD3 FAM3B RFTN2 TRUB1 PLEKHS1 IFI27L2 HGFAC RAB44 NINL ZNF618 TOGARAM1 EEF2 DNTTIP1 FFAR4 TMEM165 SERINC2 WDR4 LRAT TRIM25 EOGT SOS1
RHPN2 RAD51B DYRK2 ABHD8 BSG FGD3 INSRR HBP1 TTC21B C5orf63 TBC1D8B WFDC12 TGM4 TALDO1 FCRL2 ATP10A DPH6 PDE2A CCDC93 TTC9 CTSB TNFRSF21 CDK18 TMEM150C RAB39B
PRMT6 ZNF251 SELENOF MAN2B1 EHF LSR PTGES2 PLCD1 PAMR1 PDIA6 PDP1 MTIF2 GRN GUSB SLC16A12 ST6GAL1 GINS4 PXDC1 ITPRID1 DTX4 EGLN3 WDR47 DNM2 VWA8 NPHP3
ENTREP2 DESI2 ACACB GAPDH GNS NCKIPSD DEFB136 COL25A1 STOM TAPBP ISG15 ZBED4 SLC28A3 EPS8L3 SLC41A3 SEL1L3 SYT16 NET1 LAD1 TNFSF10 ZDHHC13 PLEKHB2 PGD POLR3D CD81
CREB5 ZC3H12D ATM ATOH1 NDC1 VILL ADAM8 DDOST GALNT7 AK4 MEX3C MAPKAPK5 TMCC3 KLHL28 CALR

Decreased expression (216):
PTMA, ERRFI1, RPSA, PDLIM3, PYGM, RPL24, TUBB4B, TSC22D3, PMP22, FOSB, CNBP, SRSF7, HNRNPA2B1, RPL35, DEPTOR, RPL23, RPS2, PLA2R1, ADGRF5, SOWAHC, KLKB1, EIF4B, TUG1, SNU13, SCUBE2,
SLC38A2, SLC5A3, CAVIN1, MLLT6, BGN, LRTM1, RPL13A, OAT, RPS16, RCN1, GAS6, RPS11, WSB1, RXFP1, SLC25A5, FOS, TUBA1B, ATP5F1B, PTGES3, NKD1, SLC3A2, HNRNPK, ATF4, CFL1, DKK3,
COX4I1, HPGD, RPS9, USP26, UQCRH, BEX4, MYH6, RPS25, ID3, ALDH2, PHYH, CAV1, RIMS1, RNASE4, MTNR1B, RPL9, CHP1, RPL6, CTHRC1, DPYSL2, HSP90AA1, SLC35F1, TMEM132C, EIF4A1, ZNF366,
RPL35A, HSPA8, TRA2B, RPL18, RPS24, EEF1B2, RPL10, NDRG2, RPL41, RPS19, RPL13, APP, PDE6A, LAMA2, RPL5, RPS4X, RPL4, MAT2A, RPLP1, RPL15, ID2, PECAM1, STAT3, H2AZ1, AGAP2,
NPM1, RPL19, TUBA1C, DPPA2, SRSF5, CLK1, TRPT1, ENPP2, NR4A2, RPL18A, EEF1G, GATA2, ACKR3, RPL14, MYC, NOP53, FTH1, CCNL1, MYL6, HSPA1A, RPS7, RPL22, RPS23, INMT, TCF21,
RNASEK, RPS29, NLGN3, CEP97, RPS15A, RPS6, IER2, CDH6, HEXB, RPS10, RPL8, RPL10L, RPS14, RPS26, CLDN10, RPS15, RPS27A, RPL3, RPL21, TCEAL3, RTL3, RPL7, CSRNP1, GM2A, TGM2,
CREM, RPS18, RPS17, RPL36, LMTK1, RPS28, RPS20, LDHB, ATF3, PFDN5, SRSF3, PRELP, HNRNPA1, MRPS6, BDNF, RPL11, DCN, RPL34, PLS3, TMEM176B, FMOD, RPLP0, RPS3A, ADAMTS8, RPL37A,
SIK1, EGR1, NR4A1, ZNF483, PGRMC1, RBBP7, RPL32, SRSF2, GUCY1A1, RBM39, SLBP, RSRP1, TGFBR3, ATP5F1A, HNRNPH1, RPL10A, PPP1R10, PPIA, CXCL14, RPS5, JUN, SOD1, NOP58, FMO2, EEF1A1,
RPL27A, RPL30, FAU, EMCN, RPL23A, RPS3, FREM1, NACA, TXNIP, CHKA, NCOA4, JUNB, MAP3K1, CD244, RPL7A, ALDH6A1

Gene set: GSE174383_2_v_7_ly6d_mouse
k8y cr ly6d+ cells age 4 months post tamoxifen condition castrated pten wt subpopulation p7 yfp+ luminal prostate yfp+ly6d+ population vs k8py hs ly6d+ cells age 4 months post tamoxifen condition hormone sensitive pten ko subpopulation p1 yfp+ luminal prostate yfp+ly6d+ population (RummaGEO, )
Study: GSE174383
Link: https://rummageo.com/term-search?q=GSE174383
